APEX1
Homo sapiens, Harmonizome dataset CM4AI KOLF21J CRISPRi Gene Perturbation Atlas

APEX nuclease (multifunctional DNA repair enzyme) 1. Apurinic/apyrimidinic (AP) sites occur frequently in DNA molecules by spontaneous hydrolysis, by DNA damaging agents or by DNA glycosylases that remove specific abnormal bases. AP sites are pre-mutagenic lesions that can prevent normal DNA replication so the cell contains systems to identify and repair such sites. Class II AP endonucleases cleave the phosphodiester backbone 5' to the AP site. This gene encodes the major AP endonuclease in human cells. Splice variants have been found for this gene; all encode the same protein. [provided by RefSeq, Jul 2008] (NCBI Entrez Gene Database, 328)

Set type: gene perturbation
Association: gene-gene perturbation associations by differential expression of gene A following perturbation of gene B
Measurement: gene expression by RNA-seq

Increased expression (246):
CFHR5, TBX18, TNFSF15, AZGP1, AFM, GJB3, FFAR4, HBA1, GABRA6, SUSD2, TRPV3, TM4SF20, ZNF467, PCDHB4, HLF, AGTR1, CARD18, HPCAL4, SLC46A3, RSPH6A, NANOS3, TNFRSF6B, NXPH4, CELA3A, GADL1,
SLC25A20, ZNF556, UBE2NL, SKOR2, CHRNB2, OIT3, DDX53, BTBD19, PFKFB1, GRM6, HIGD1C, FXYD3, BMP2, MPL, B3GNT8, TDRD9, GMFG, LRRC10B, OXCT2, ZNF324B, DLX4, TCP11, GMNC, SHE, HIPK4,
ISLR2, SBK3, SPMIP11, TNFRSF11B, DNAAF1, KRT86, PLCZ1, SMLR1, KCND1, FAM228A, PRDM7, POU2F3, CSF1, GBP6, PCDHGA9, STYXL2, CIMAP1D, LOC122526780, H4C14, TMEM225B, INSYN2B, TERB1, CFAP100, CPLANE2, DNAI7,
PMIS2, NOXA1, ZAR1L, PGA3, SCN10A, AMBP, ERVFRD-1, NXPE4, PTPRH, ACTL8, SPDYE6, ZNF99, SLC22A14, ACR, CALCA, CKM, MEOX2, C7, SBSN, C6orf118, FAM186A, RNF113B, BHLHA9, KCNAB3, CXCL14,
CYP3A7, CD79A, HNF4A, SLC11A1, TMEM150B, PDCD1, LMOD3, SLFN12L, ACSM4, NTSR1, SFRP5, ZNF843, EDN3, TULP2, LPAR5, NUTM2F, ACTR3C, MMP7, FGR, GABRD, FIBIN, NUPR1, JSRP1, SLC6A13, CBX8,
BTNL9, SNTA1, HSD17B3, EFCAB9, EBLN1, CEBPA, TRIM50, GABRR2, POU2AF1, PCDHGA2, KCNK7, LRRC46, SLC4A1, TF, AMN, ERVV-2, PLA2G2A, KCNA3, CASQ1, TRAF3IP3, GBX1, MMP19, AHSG, ZBTB7C, ICAM1,
NEUROD2, C22orf31, NRGN, BTG4, NLRP14, KCNJ10, ITGAM, ADAM20, C10orf90, NNMT, FCRLB, GRAP2, TICAM1, SLC51B, SCNN1D, PIK3R6, DMRT1, TEX36, GPR61, ATP10B, SH2D1B, TGM2, UBXN10, CARMIL3, SCN3B,
CAMTA2, CXXC4, BRD8, PSAT1, SLC3A2, SMC6, TIMM23B, CTSO, KLHL32, ABCB5, DNAH6, ADAMTS18, TRO, RIMS2, TRAFD1, TARBP1, NDUFB1, TMEM64, SLC2A10, BRAF, RABGAP1, GABRG1, NUP62, ACSF3, PPP4R3A,
COA8, LARS1, UMPS, PSMA1, POLD1, MAP2K1, OPA3, RBM45, RNF13, IL12RB2, SLC41A3, DEMA1, DTWD1, RPL31, CDC42EP1, TCF7, ZC3H10, MRPS33, EGR1, TTC28, NTF3, SERHL2, SRP54, SRBD1, SESN2,
IKZF4, RAB5B, PIN1, FNTB, MASTL, SPTY2D1, TRIM56, SGO1, ZNF761, TMEM41B, ZNF121, SHMT2, CDC40, SLC7A11, POLR2G, CHAF1A, MTHFD2, GCHFR, TCEAL7, FAM229B, ATP10D

Decreased expression (102):
MROH8, CNGA4, SLC12A2, SLC12A1, CCK, SMG8, MADCAM1, CCM2L, APEX1, INPP1, TEDC1, CCDC163, ZFP36L1, CATSPER4, ARID5B, PIP4K2B, RPN2, SLC35B2, SH2D4B, CALR3, PRB2, MMRN2, FDXACB1, SPATA16, CFAP74,
OVCH1, GOLGA8H, CCDC121, OR2AG1, GPR183, ASB12, TRAM1L1, LCP2, FBP2, MAMLD1, KLF9, PNPLA1, C2CD4B, KISS1, GPER1, REP15, VPS4A, LOC102723564, YIPF1, GNL3L, CRYBB1, MRE11, PEX13, METTL8, RANGAP1,
ARPP19, ARHGAP22, PGAP3, ANAPC15, SRP72, NR1D1, ADH4, PATL2, GLYATL2, PTPRG, TMED10, LRRC7, CACNB3, FOXL2, ESR2, DICER1, LYSET, XPR1, SAMHD1, DDX19B, AARD, CXCL6, DIRAS1, RIN3, SLC35A4,
TMEM205, KATNIP, AK1, ZC3H12A, CRYL1, GRHL1, GDAP1L1, PDZD7, SERF1B, CASTOR2, FBN2, BPHL, LMBRD1, LAMTOR1, CDK1, RPAP1, MED10, PTPRT, TAMM41, ZCRB1, ITGB8, BRD9, APH1B, AKTIP, SPG11,
CNMD, CPLANE1
